Modifies Accessibility Landscape Oe GSE82014 2
Mus musculus, Enrichr library RNAseq Automatic GEO Signatures Mouse

Study: GSE82014
Set type: genes differentially expressed between conditions of a GEO RNA-seq study

Up-regulated or higher (250):
Igf1r Rec8 Wipf2 Nppc Sptssb Mapk11 Ca2 Abca3 Gm28437 Got1 Dennd11 Foxp1 Hmgcll1 Chl1 Nacc2 Trappc8 Wnt5a Col11a1 Pbxip1 Klhl3 Rictor Nefh Arfgef2 Traf3 Dpysl3
Rangap1 Pigm Srp54a Gli3 Septin8 St8sia1 Ddx6 Magi3 Bach2 Klc2 Kcnj16 Dio2 Grk3 Aff3 Tjp3 Zkscan1 Uhmk1 C9orf72 Coro6 P3h2 Pcdh7 Klhdc10 Farp2 Mertk Asah2
Gldc Prex2 Rc3h2 Hdlbp Madd Bcat1 Raph1 Syt12 Clcn6 Mpzl3 Pip4k2c Dhrs1 Zfp369 Hcn1 Ncam1 Pi4k2a Ubap2l Lats2 Nsdhl Lrig2 Rnf144b Taf15 Cd200 Eva1a Ncoa7
Faxc Ero1a Ncbp3 Spred3 Spock1 Ankrd42 Nfe2l2 Aldh1a7 Mid1 Nucks1 Camk1g Septin2 Hspa4l Mgat5 Osbp Gm4034 Arl6ip1 Parg Rnf20 Fabp7 Gpr161 Emb Gm13378 Ogfod1 Crispld1
Gtf2a1 Elp1 Mroh1 Crebbp Kif5b Cdh2 Cep120 Ascc3 Asap1 Lsm11 Wdfy3 Synj2 Chrdl1 Psd3 Nmnat2 Ash2l Akap6 Xylt1 Ptx3 Slc38a1 Pde6a Plekhb2 Arhgef11 Dpysl2 Sema3d
Larp4b Plat Fnbp1 Srd5a1 Cachd1 Me2 Pphln1 Acbd5 Il17re Lnpep Macrod2 Shc3 Mcf2 Gab2 Ccdc6 Arfgef3 Brd4 Stxbp1 Hey1 Tpr Osbpl1a Wdr17 Ppp2r2d Dzank1 Srpk1
Dazap1 Armcx6 Msi2 Pla2g5 Rorb Fbxl19 Myo6 Itpr2 Fam229b Cep290 Plekhg1 Lcor Scrn1 Col4a2 Ube4b Cadm4 Fgd6 Casc3 Gabrb1 Helz Lifr Myadm Strbp Mcc Wdr7
Baz2a Dock4 Rab3gap2 Zfp385b Ncoa3 Tnpo1 Marchf8 St13 Hunk Pde4b Prune2 Itih3 Sgsm1 Kpna2 Dkk3 Parp8 Dock1 Cdc27 Rnasel Pxk Sbno1 Tnfrsf21 Fbxo28 Rnf227 Slc14a1
Tnc Fbln5 St8sia5 Bin1 Mfap3l Lrpprc Elovl4 Elovl5 Eps15l1 Prkaa2 Sh3rf1 Trio Mfn1 Dlc1 Emc1 Zranb3 Hkdc1 Lipg Ddx19b Pcdhac2 Snx12 Rspo2 Adamts3 Tbc1d9 Lama3
Map7d2 Nsg1 Col4a6 Tuba1b Tlcd4 Acat3 Dlg5 Myo10 Fgfr2 Slc20a1 Pfkp Pals2 Agfg1 Lhfpl1 Amph Ddhd1 Cend1 Plekha1 Arhgap26 Sugt1 Ly6e Lrrc17 Apba1 Med1 Lars2

Down-regulated or lower (250):
0610009L18Rik, 1110004F10Rik, 2300009A05Rik, Abcc8, Abhd17a, Abhd4, Acaa2, Ackr3, Adamts10, Adcy1, Adcyap1r1, Adnp, Ado, Ago1, Ak1, Ap3s2, Aph1a, Arhgef19, Arxes2, Asic4, Atg13, B630019K06Rik, Bmp1, Brpf3, Btbd17,
C1qtnf4, C2cd2l, C2cd4c, Caly, Capn15, Carhsp1, Cavin3, Ccdc106, Cdk2ap1rt, Cdk5rap3, Cdyl, Celf3, Cenpv, Cfap20, Cfap410, Chadl, Chrnb2, Chst1, Cidea, Clec2l, Cnih3, Coq2, Cpxm1, Crat, Crip2,
Ctxn1, Cul4a, Dcaf4, Dcp1b, Dele1, Dgat2, Dhx32, Doc2b, Ebf4, Ece2, Efnb3, Elf2, Emc3, Endog, Endov, Epop, Exosc5, Faim, Fam163b, Fam43b, Fsd1, Galns, Garem2, Gfra1, Gm10409,
GM10717, Gm11225, Gm15039, Gm28043, Gm2a, Gm3020, Gm5559, Gm5814, Gm5822, Gm8797, Gmppa, Gng10, Gp1bb, Gpr137, Gpr153, Gpr180, Gpr45, Gprc5b, Grip2, Gstm4, Gtf2f2, Gtf3a, Gucy2e, H2ac19, H2aj,
H2bc27, H2bc4, Hba-a2, Hes5, Hhatl, Hras, Id1, Ift57, Igdcc4, Igsf1, Igsf8, Igsf9, Il17d, Inafm1, Inf2, Irak1, Itga11, Jmjd8, Kcna6, Kcng2, Kcnq4, Klhl22, Klhl26, Kmt5a, Lamtor1,
Ldah, Lgi4, Lingo3, Lrfn4, Lrp10, Marchf9, Marcksl1, Mcm5, Mdk, Mfap3, Mfap4, Mgat5b, Mogs, Mospd3, Mrpl37, Mrps24, Msrb2, Mtln, Mxd4, Nkain4, Nt5dc2, Nt5m, Nucb1, Nudt10, Nudt19,
Nyap1, Id3, Pald1, Pam16l, Paqr4, Pcp4, Pcsk1n, Pepd, Pgk1-rs7, Phc2, Pheta1, Pla2g2f, Pnck, Ppib, Ppp1r13b, Ppp1r1a, Ppp1r1b, Prkd1, Ptms, Rab28, Rab8a, Rabl6, Rasgrf2, Rbck1, Rbm10,
Rer1, Rfng, Rgma, Rgs9, Rilpl1, Riox2, Rnf187, Rpl10a, Rpl13a, Rpl27-ps3, Rprm, Rps2, Rps20, Rps7, Rps8, Rpusd1, Rsph9, Ryr1, Sap30bp, Sap30l, Sdc3, Sf3b5, Sh3bgrl3, Sh3kbp1, Shisa7,
Simc1, Slc29a4, Slc39a3, Smoc2, Smpd2, Snx15, Spout1, Sprn, Ss18, St3gal3, Stard7, Stk32c, Stx3, Sumf2, Tex264, Them6, Tm2d2, Tmem134, Tmem160, Tmem185b, Tmem203, Tmem205, Tmem258, Tmem9, Tmtc1,
Tpd52l1, Tpm3-rs7, Tprkb, Trim35, Trp53i11, Trpc6, Tspan18, Tspyl3, Tub, Tunar, Txndc15, Uba52rt, Ubb-ps, Ubl4a, Unc119, Vegfb, Wnt7b, Wtip, Xxylt1, Ypel1, Zdhhc12, Zdhhc16, Zdhhc4, Zfas1, Zmat4
